# CPC019 PC3 24H-BRD-K23282736-10.0

Organism: Homo sapiens
Source: Enrichr library LINCS L1000 Chem Pert
Set type: genes differentially expressed after treatment with a drug or compound
Resource: https://clue.io/

Up-regulated or higher (38):
ADAR, AHCYL2, AKAP13, ALDH6A1, ARHGAP19, ARHGAP22, ATF1, CA4, CACNB2, CD80, CDH2, CLEC4A, CSH1, CTRB2, DEFB1, DNAH3, ESR1, FCGR2C, HDAC6, HNRNPH3, IQCC, ITFG2, ITIH3, KCNK5, KRIT1,
MRPL24, NFIB, NOS3, NPR2, NUP188, ODAD2, PHGDH, PRR5, PSIP1, SNHG20, SOX11, TPI1, ZRSR2

Down-regulated or lower (22):
- ALDOA (aldolase, fructose-bisphosphate A)
- DCAF11 (DDB1 and CUL4 associated factor 11)
- ALDH9A1 (aldehyde dehydrogenase 9 family member A1)
- COBLL1 (cordon-bleu WH2 repeat protein like 1)
- PREPL (prolyl endopeptidase like)
- TBC1D1 (TBC1 domain family member 1)
- FBN1 (fibrillin 1)
- NRG1 (neuregulin 1)
- FAM13A (family with sequence similarity 13 member A)
- EED (embryonic ectoderm development)
- CLEC1B (C-type lectin domain family 1 member B)
- TIMM17B (translocase of inner mitochondrial membrane 17B)
- BTBD7 (BTB domain containing 7)
- NUP133 (nucleoporin 133)
- CRB1 (crumbs cell polarity complex component 1)
- TOMM70 (translocase of outer mitochondrial membrane 70)
- PCBD1 (pterin-4 alpha-carbinolamine dehydratase 1)
- SHTN1 (shootin 1)
- UBE3B (ubiquitin protein ligase E3B)
- NT5C (5', 3'-nucleotidase, cytosolic)
- GP2 (glycoprotein 2)
- TXNDC9 (thioredoxin domain containing 9)
